Organism: Homo sapiens
Source: Enrichr library LINCS L1000 Chem Pert
Set type: genes differentially expressed after treatment with a drug or compound
Resource: https://clue.io/

Up-regulated or higher (78):
- AMIGO2 (adhesion molecule with Ig like domain 2)
- CSGALNACT1 (chondroitin sulfate N-acetylgalactosaminyltransferase 1)
- COL14A1 (collagen type XIV alpha 1 chain)
- GATA6 (GATA binding protein 6)
- TFF3 (trefoil factor 3)
- ARID4B (AT-rich interaction domain 4B)
- TFF1 (trefoil factor 1)
- DHRS2 (dehydrogenase/reductase 2)
- JMJD6 (jumonji domain containing 6, arginine demethylase and lysine hydroxylase)
- CD55 (CD55 molecule (Cromer blood group))
- PLA2G2A (phospholipase A2 group IIA)
- ZNF586 (zinc finger protein 586)
- H2BC12 (H2B clustered histone 12)
- GDF15 (growth differentiation factor 15)
- TSC22D3 (TSC22 domain family member 3)
- CCN3 (cellular communication network factor 3)
- ZNF217 (zinc finger protein 217)
- HSPB8 (heat shock protein family B (small) member 8)
- NBPF10 (NBPF member 10)
- BHLHE40 (basic helix-loop-helix family member e40)
- MFAP5 (microfibril associated protein 5)
- FZD7 (frizzled class receptor 7)
- MT1F (metallothionein 1F)
- TACSTD2 (tumor associated calcium signal transducer 2)
- CMAHP (cytidine monophospho-N-acetylneuraminic acid hydroxylase, pseudogene)
- GADD45A (growth arrest and DNA damage inducible alpha)
- H2AC8 (H2A clustered histone 8)
- ATF3 (activating transcription factor 3)
- PRR15L (proline rich 15 like)
- ID3 (inhibitor of DNA binding 3)
- KLF2 (KLF transcription factor 2)
- CD24 (CD24 molecule)
- BAMBI (BMP and activin membrane bound inhibitor)
- H2AC6 (H2A clustered histone 6)
- MAMLD1 (mastermind like domain containing 1)
- H2BC12L (H2B clustered histone 12 like)
- VCAN (versican)
- CLDN3 (claudin 3)
- GADD45B (growth arrest and DNA damage inducible beta)
- TRH (thyrotropin releasing hormone)
- TBX3 (T-box transcription factor 3)
- PLAC8 (placenta associated 8)
- EGR3 (early growth response 3)
- H2BC5 (H2B clustered histone 5)
- SFRP1 (secreted frizzled related protein 1)
- ANK3 (ankyrin 3)
- ANPEP (alanyl aminopeptidase, membrane)
- MAFB (MAF bZIP transcription factor B)
- DNMBP (dynamin binding protein)
- CDKN1B (cyclin dependent kinase inhibitor 1B)
- TIPARP (TCDD inducible poly(ADP-ribose) polymerase)
- IGFBP2 (insulin like growth factor binding protein 2)
- BTG2 (BTG anti-proliferation factor 2)
- H2BC8 (H2B clustered histone 8)
- HOXC6 (homeobox C6)
- SLC2A3 (solute carrier family 2 member 3)
- DUSP6 (dual specificity phosphatase 6)
- ERBB4 (erb-b2 receptor tyrosine kinase 4)
- H1-2 (H1.2 linker histone, cluster member)
- DPP4 (dipeptidyl peptidase 4)
- LAMA3 (laminin subunit alpha 3)
- NEAT1 (nuclear paraspeckle assembly transcript 1)
- AOC1 (amine oxidase copper containing 1)
- ID2 (inhibitor of DNA binding 2)
- HMOX1 (heme oxygenase 1)
- SLC19A2 (solute carrier family 19 member 2)
- SOX9 (SRY-box transcription factor 9)
- CITED2 (Cbp/p300 interacting transactivator with ED-rich tail 2)
- TCN1 (transcobalamin 1)
- AZGP1 (alpha-2-glycoprotein 1, zinc-binding)
- MT1G (metallothionein 1G)
- CCND2 (cyclin D2)
- CYP1B1 (cytochrome P450 family 1 subfamily B member 1)
- HES1 (hes family bHLH transcription factor 1)
- ACKR3 (atypical chemokine receptor 3)
- FCGBP (Fc gamma binding protein)
- HSPA6 (heat shock protein family A (Hsp70) member 6)
- GOLGA8A (golgin A8 family member A)

Down-regulated or lower (41):
A2M, ADH1B, ASPH, BCL11A, BID, CAV2, CCNE2, CES1, CHAC1, CIRBP, COL3A1, CPM, CYB5A, EIF5A, FABP4, FABP5, FGF9, FKBP11, G0S2, GBP1, GGH, GNAS, HERPUD1, IGFBP7, IGLV3-19,
KRT23, KRT6A, MCTP1, MET, MSLN, NETO2, PCCB, RAB31, RGS5, RNF130, RPL39L, SDC2, SERPINB3, SLC7A1, SLC7A11, TCF4

Gene list: LJP006 LNCAP 3H-QL-XII-47-10
